Gene list: Proglumide_NCI-H23
Species: Homo sapiens
Database: Harmonizome dataset Tahoe Therapeutics Tahoe 100M Perturbation Atlas
Description: Proglumide perturbation in NCI-H23 cell line (Tahoe Therapeutics)
Set type: drug perturbation
Association: gene-drug perturbation associations by differential expression of gene following drug perturbation
Measurement: gene expression by RNA-seq

Increased expression (100):
- AKAP12 (A-kinase anchoring protein 12)
- HSP90AB1 (heat shock protein 90 alpha family class B member 1)
- ERRFI1 (ERBB receptor feedback inhibitor 1)
- NPM1 (nucleophosmin 1)
- CALM2 (calmodulin 2)
- MKI67 (marker of proliferation Ki-67)
- OGA (O-GlcNAcase)
- IMMP2L (inner mitochondrial membrane peptidase subunit 2)
- TXNRD1 (thioredoxin reductase 1)
- HSPA5 (heat shock protein family A (Hsp70) member 5)
- ACTR2 (actin related protein 2)
- SET (SET nuclear proto-oncogene)
- HNRNPU (heterogeneous nuclear ribonucleoprotein U)
- KTN1 (kinectin 1)
- TOP2A (DNA topoisomerase II alpha)
- YWHAE (tyrosine 3-monooxygenase/tryptophan 5-monooxygenase activation protein epsilon)
- PRKDC (protein kinase, DNA-activated, catalytic subunit)
- TM4SF1 (transmembrane 4 L six family member 1)
- EML4 (EMAP like 4)
- NAP1L1 (nucleosome assembly protein 1 like 1)
- STC1 (stanniocalcin 1)
- KDM3A (lysine demethylase 3A)
- PTMA (prothymosin alpha)
- TFPI2 (tissue factor pathway inhibitor 2)
- CENPF (centromere protein F)
- EHBP1 (EH domain binding protein 1)
- CCND2 (cyclin D2)
- GAPDH (glyceraldehyde-3-phosphate dehydrogenase)
- AHNAK (AHNAK nucleoprotein)
- RPS12 (ribosomal protein S12)
- SRPK1 (SRSF protein kinase 1)
- VIM (vimentin)
- PRRC2C (proline rich coiled-coil 2C)
- KIF5B (kinesin family member 5B)
- NCAPD2 (non-SMC condensin I complex subunit D2)
- TPR (translocated promoter region, nuclear basket protein)
- TPI1 (triosephosphate isomerase 1)
- NSD2 (nuclear receptor binding SET domain protein 2)
- ARID2 (AT-rich interaction domain 2)
- BRWD1 (bromodomain and WD repeat domain containing 1)
- RPS2 (ribosomal protein S2)
- MIS18BP1 (MIS18 binding protein 1)
- PHIP (PHIP subunit of CUL4-Ring ligase complex)
- STAT1 (signal transducer and activator of transcription 1)
- RAD21 (RAD21 cohesin complex component)
- NUCKS1 (nuclear casein kinase and cyclin dependent kinase substrate 1)
- PGK1 (phosphoglycerate kinase 1)
- ZFR (zinc finger RNA binding protein)
- CSE1L (chromosome segregation 1 like)
- SSB (small RNA binding exonuclease protection factor La)
- WWTR1 (WW domain containing transcription regulator 1)
- SMC4 (structural maintenance of chromosomes 4)
- ACTG1 (actin gamma 1)
- BZW1 (basic leucine zipper and W2 domains 1)
- XRCC6 (X-ray repair cross complementing 6)
- NUP153 (nucleoporin 153)
- PTGES3 (prostaglandin E synthase 3)
- TPM4 (tropomyosin 4)
- HSPD1 (heat shock protein family D (Hsp60) member 1)
- PTPN11 (protein tyrosine phosphatase non-receptor type 11)
- UBR5 (ubiquitin protein ligase E3 component n-recognin 5)
- PNPT1 (polyribonucleotide nucleotidyltransferase 1)
- BBX (BBX high mobility group box domain containing)
- BASP1 (brain abundant membrane attached signal protein 1)
- HSPA8 (heat shock protein family A (Hsp70) member 8)
- MYL12A (myosin light chain 12A)
- BMP5 (bone morphogenetic protein 5)
- YES1 (YES proto-oncogene 1, Src family tyrosine kinase)
- ANXA5 (annexin A5)
- SEPTIN2 (septin 2)
- PPP2R2A (protein phosphatase 2 regulatory subunit Balpha)
- VMP1 (vacuole membrane protein 1)
- ADAR (adenosine deaminase RNA specific)
- PA2G4 (proliferation-associated 2G4)
- MARCHF4 (membrane associated ring-CH-type finger 4)
- RPS27A (ribosomal protein S27a)
- PRPF40A (pre-mRNA processing factor 40A)
- KLF6 (KLF transcription factor 6)
- PPP2R5E (protein phosphatase 2 regulatory subunit B'epsilon)
- CIP2A (cellular inhibitor of PP2A)
- CCT5 (chaperonin containing TCP1 subunit 5)
- RPS7 (ribosomal protein S7)
- GLO1 (glyoxalase I)
- RNF145 (ring finger protein 145)
- STK4 (serine/threonine kinase 4)
- USP37 (ubiquitin specific peptidase 37)
- SENP5 (SUMO specific peptidase 5)
- ASAP1 (ArfGAP with SH3 domain, ankyrin repeat and PH domain 1)
- MYSM1 (Myb like, SWIRM and MPN domains 1)
- SMURF2 (SMAD specific E3 ubiquitin protein ligase 2)
- POU2F1 (POU class 2 homeobox 1)
- RPS24 (ribosomal protein S24)
- PHLDB2 (pleckstrin homology like domain family B member 2)
- SEMA4B (semaphorin 4B)
- SLC25A37 (solute carrier family 25 member 37)
- RPL26 (ribosomal protein L26)
- DTNB (dystrobrevin beta)
- XPO1 (exportin 1)
- RSL1D1 (ribosomal L1 domain containing 1)
- KRT18 (keratin 18)

Decreased expression (100):
ZCCHC7 KCNMA1 EGR1 COPA AFF3 SHC1 EEF2 SHANK2 SND1 EGFR AEBP2 ATXN1 HIVEP2 N4BP2L2 DST NHS POTEF TMSB10 ITPR2 SLC38A2 MDGA2 SFPQ SHB PTPRN2 AKAP9
EIF4G3 UBE2E2 OGT CLIP1 NFAT5 CAMKMT INTS6 SCFD2 PPP6R3 ERO1A AGAP1 LRBA BBS9 SCD ZFAND3 FMNL2 MACF1 PRKCE PKP4 USP34 NLGN1 CCNL1 GFPT1 BRD2 FARS2
CNOT1 PHLDA1 KMT2D MSN PFN1 PRH1 SLC2A3 ALG13 NOTCH2 PDE4D EP400 RPLP1 NF1 HNRNPC ATF6 HERC4 LOXL2 RICTOR COMMD1 APLP2 ARF4 DOCK5 RAD51B ASXL2 GBE1
GOLGB1 MEF2D MTHFD1L TAPBP TPM2 MT2A PTK2 BRD4 SEC16A GRAMD1B ZBTB20 PKM SRSF3 ZSWIM6 PCMTD2 MSRB3 FTL AGRN HNRNPA2B1 CTIF DOCK7 HYOU1 CUL3 NBAS RABGAP1L
